# Chlorhexidine (diacetate)_NCI-H2122

Organism: Homo sapiens
Source: Harmonizome dataset Tahoe Therapeutics Tahoe 100M Perturbation Atlas
Set type: drug perturbation
Association: gene-drug perturbation associations by differential expression of gene following drug perturbation
Measurement: gene expression by RNA-seq

Chlorhexidine (diacetate) perturbation in NCI-H2122 cell line (Tahoe Therapeutics)

Increased expression (100):
IFIH1, AFF1, IFIT2, DSCAM, FAM13A, HSP90AA1, TXNRD1, ERO1A, KYNU, LRBA, CRIM1, ZNRF2, NDRG1, HNRNPC, RAD51B, RSAD2, LAMB3, PDE4D, JMJD1C, PMAIP1, TP53BP2, RIGI, SEMA3A, AFF4, ZC3HAV1,
RNF149, FNDC3B, GRB10, TEAD1, ITGA2, ANK2, ZNF292, IRS2, RPL26, EIF3A, DDX60, PTEN, PPARD, USP9X, PRRC2C, VCL, PICALM, SIK3, OASL, SMURF1, ABLIM1, HIBADH, PAFAH1B1, DOCK4, CCL5,
USP53, SLC2A3, SPAG9, PPP2R2A, TGM2, GPHN, NPTN, SEMA4B, ATG14, HOOK2, BACE2, ARFGEF2, DPEP2, GRID1, KMT2E, RPL35A, KDM2A, ZNF704, PPP1R15A, WDR26, ZC3H13, CNOT1, HSPD1, BABAM2, CTNNA1,
NF1, MAFK, NFAT5, ERC2, MAP3K2, RAB8B, MICU1, HIF1A, REL, DDIT4, BBX, PAN3, XPO1, CDC27, UBE2D3, MAN2A1, RIOK3, RLF, DHRS9, ACVR1, PCNX1, RABGEF1, BMPR2, UBA6, DENND1A

Decreased expression (100):
- FN1 (fibronectin 1)
- KRT17 (keratin 17)
- PITPNC1 (phosphatidylinositol transfer protein cytoplasmic 1)
- ASPH (aspartate beta-hydroxylase)
- ADGRB3 (adhesion G protein-coupled receptor B3)
- HSP90B1 (heat shock protein 90 beta family member 1)
- MAML2 (mastermind like transcriptional coactivator 2)
- ACTG1 (actin gamma 1)
- SLC5A3 (solute carrier family 5 member 3)
- AGAP1 (ArfGAP with GTPase domain, ankyrin repeat and PH domain 1)
- VIM (vimentin)
- COL6A3 (collagen type VI alpha 3 chain)
- CEACAM5 (CEA cell adhesion molecule 5)
- SEMA3C (semaphorin 3C)
- HLA-B (major histocompatibility complex, class I, B)
- SLC24A3 (solute carrier family 24 member 3)
- TMSB10 (thymosin beta 10)
- TM4SF1 (transmembrane 4 L six family member 1)
- STC1 (stanniocalcin 1)
- GAPDH (glyceraldehyde-3-phosphate dehydrogenase)
- MMP1 (matrix metallopeptidase 1)
- PDE3A (phosphodiesterase 3A)
- ADAMTS6 (ADAM metallopeptidase with thrombospondin type 1 motif 6)
- CDH13 (cadherin 13)
- PLOD2 (procollagen-lysine,2-oxoglutarate 5-dioxygenase 2)
- FTH1 (ferritin heavy chain 1)
- CANX (calnexin)
- ERRFI1 (ERBB receptor feedback inhibitor 1)
- RUNX1 (RUNX family transcription factor 1)
- MYO1E (myosin IE)
- ASAP1 (ArfGAP with SH3 domain, ankyrin repeat and PH domain 1)
- LOC112694756 (uncharaterized LOC112694756)
- BRIP1 (BRCA1 interacting DNA helicase 1)
- ATP2C2 (ATPase secretory pathway Ca2+ transporting 2)
- IGF2 (insulin like growth factor 2)
- PTPRM (protein tyrosine phosphatase receptor type M)
- ABI3BP (ABI family member 3 binding protein)
- ZSWIM6 (zinc finger SWIM-type containing 6)
- PDIA3 (protein disulfide isomerase family A member 3)
- FLNB (filamin B)
- SIPA1L1 (signal induced proliferation associated 1 like 1)
- NEDD4L (NEDD4 like E3 ubiquitin protein ligase)
- SAMD4A (sterile alpha motif domain containing 4A)
- AHNAK (AHNAK nucleoprotein)
- FRMD5 (FERM domain containing 5)
- CSGALNACT1 (chondroitin sulfate N-acetylgalactosaminyltransferase 1)
- PTPRJ (protein tyrosine phosphatase receptor type J)
- INHBA (inhibin subunit beta A)
- ARHGAP32 (Rho GTPase activating protein 32)
- PAIP2 (poly(A) binding protein interacting protein 2)
- LAMC2 (laminin subunit gamma 2)
- PARD3 (par-3 family cell polarity regulator)
- GLS2 (glutaminase 2)
- EXT1 (exostosin glycosyltransferase 1)
- C1D (C1D nuclear receptor corepressor)
- CATSPERB (catsper channel auxiliary subunit beta)
- DSPP (dentin sialophosphoprotein)
- HMGA2 (high mobility group AT-hook 2)
- RORA (RAR related orphan receptor A)
- DENND4A (DENN domain containing 4A)
- TBC1D8 (TBC1 domain family member 8)
- SGIP1 (SH3GL interacting endocytic adaptor 1)
- GFPT1 (glutamine--fructose-6-phosphate transaminase 1)
- NALF1 (NALCN channel auxiliary factor 1)
- SF3B1 (splicing factor 3b subunit 1)
- KIF13B (kinesin family member 13B)
- COL5A1 (collagen type V alpha 1 chain)
- WARS1 (tryptophanyl-tRNA synthetase 1)
- ITGB4 (integrin subunit beta 4)
- ARHGEF4 (Rho guanine nucleotide exchange factor 4)
- UBE2E1 (ubiquitin conjugating enzyme E2 E1)
- ITGB1 (integrin subunit beta 1)
- HIPK2 (homeodomain interacting protein kinase 2)
- TBC1D22A (TBC1 domain family member 22A)
- DST (dystonin)
- WSB1 (WD repeat and SOCS box containing 1)
- TCP11L2 (t-complex 11 like 2)
- SHB (SH2 domain containing adaptor protein B)
- SERPINE1 (serpin family E member 1)
- GLIS3 (GLIS family zinc finger 3)
- KDM4C (lysine demethylase 4C)
- TAS2R14 (taste 2 receptor member 14)
- GALNT18 (polypeptide N-acetylgalactosaminyltransferase 18)
- KLF5 (KLF transcription factor 5)
- PTPN12 (protein tyrosine phosphatase non-receptor type 12)
- MUC16 (mucin 16, cell surface associated)
- TPT1 (tumor protein, translationally-controlled 1)
- PSD3 (pleckstrin and Sec7 domain containing 3)
- MAST4 (microtubule associated serine/threonine kinase family member 4)
- HOMER1 (homer scaffold protein 1)
- MGAT5 (alpha-1,6-mannosylglycoprotein 6-beta-N-acetylglucosaminyltransferase)
- FER (FER tyrosine kinase)
- LRRFIP1 (LRR binding FLII interacting protein 1)
- RBM47 (RNA binding motif protein 47)
- RAB31 (RAB31, member RAS oncogene family)
- MARCHF3 (membrane associated ring-CH-type finger 3)
- TCF7L2 (transcription factor 7 like 2)
- PARP14 (poly(ADP-ribose) polymerase family member 14)
- CD9 (CD9 molecule)
- SLC39A11 (solute carrier family 39 member 11)
